AC-51-PY60_0.01uM
Homo sapiens, Harmonizome dataset NIBR DRUG-seq U2OS MoA Box Gene Expression Profiles

Dose=0.01uM, 4-methyl-N-(5-phenyl-1,3,4-thiadiazol-2-yl)benzenesulfonamide, Kynurenine 3-Monooxygenase Inhibitors targeting KMO (Novartis, 3797233)

Link: https://pubchem.ncbi.nlm.nih.gov/compound/3797233
Set type: drug perturbation
Association: gene-drug perturbation associations by differential expression of gene following drug perturbation
Measurement: gene expression by RNA-seq

Increased expression (2):
RHOG, STOML2

Decreased expression (6):
- RPL32 (ribosomal protein L32)
- RPS17 (ribosomal protein S17)
- RNF220 (ring finger protein 220)
- RPL6 (ribosomal protein L6)
- UBE2M (ubiquitin conjugating enzyme E2 M)
- GM2A (ganglioside GM2 activator)
